# SEC14L3

Organism: Homo sapiens
Source: Enrichr library LINCS L1000 CRISPR KO Consensus Sigs
Set type: genes differentially expressed after knockdown, knockout, mutation or overexpression of the named gene
Resource: https://maayanlab.cloud/sigcom-lincs/#/Download

Up-regulated or higher (244):
MOCS2, MPO, HSBP1, BEX3, ETHE1, EIF4A1, COG5, PSMC3, PRDX2, RHCG, TNNC1, PEG3, RAB11FIP1, PRMT1, ACOX2, SET, PON3, SF3B5, SPRR1B, BEX4, RPL35, SNRPB, IMPDH2, HSPA8, HOXC6,
TMOD3, DSE, MYBL2, RNF130, LYZ, TPM2, NCOA4, CCNA2, PCM1, TSPAN1, HSP90B1, AUTS2, AURKB, TMED9, EIF4EBP1, FIS1, CLU, CLDN7, ACP1, SPRR1A, PBK, KRT13, MAP7, MCL1, ELL2,
AP1S1, HERPUD1, HACD1, ASF1B, PDLIM2, MYL9, HSPD1, TNFAIP3, TAGLN2, RGCC, MRPL42, CAPNS1, SMARCA1, S100A7, CNN2, SIAH2, CA2, EIF4H, NHERF1, COMMD10, NKX2-1, PXDN, SNCA, HSPB1, XPO7,
SEC13, MYBPC1, S100P, TMEM187, SSBP2, MRPS7, PLIN3, CD59, MLF1, CLIC3, LPIN1, PRKCD, ST6GALNAC4, CCNG1, PITX1, SCGB1A1, DLST, GTF2I, UBE2S, BCLAF1, CPE, GSTM1, DLGAP5, BCL11A, TARP,
RPL10, IRX5, ELP5, B2M, CCT4, TSPAN13, SCAMP1, NPM1, SRSF1, BSPRY, SDC2, MED6, FAM216A, PDAP1, TMEM243, ADA, FBN1, CAPRIN1, IRF8, PDZD2, SPINK2, TMPRSS11E, ABLIM1, EIF2S2, PRKD3,
ELAVL1, LY6D, SELENOT, EXOC5, CRABP2, GYPC, ZNF207, GSTP1, CPVL, PRPF31, RABAC1, TRIM16, LPL, ASCL1, RNASEH2A, FBL, FABP7, NPR3, PAX6, GTPBP8, GAL, ANP32A, BLNK, CD164, FBLN5,
NFATC3, PRPS1, TMPRSS11D, UQCRC2, CDCA3, LRRN3, RSL1D1, GNA13, TFRC, CDC42, FOLR1, PER1, RPS5, ATP6V1D, DNTT, RAD23B, REEP1, BAALC, TRAM1, GALNT7, AK1, GNAI2, TUBGCP4, DLK1, RBM38,
LTA4H, TRMT2B, OAZ1, ERGIC3, SPRR3, TWF2, RASSF2, ANXA3, FOXG1, NEBL, MNAT1, RPS6KA1, MYL6B, CXCL12, CDS1, EXOSC5, PAFAH1B3, PAM, GINS2, GDI2, RETREG1, MEOX2, CEACAM5, SOBP, BIRC5,
UBE2H, SELL, RUVBL1, TTN, BAX, BMP7, GPC3, MAL, CSTA, LTF, DAZAP2, CHI3L2, PALLD, RFC2, SORL1, PADI2, DALRD3, TFDP1, SMC1A, IGFBP2, DHRS3, PGD, U2AF1, RHOH, MYO5C,
IRF6, HSPA5, RFTN1, ME2, FMO2, RAN, FHL1, IFRD2, HSPA4L, OXA1L, TFF1, FPGS, TPM4, CFAP20, CARHSP1, LIG1, SH3BGR, SIRT3, ADGRE1

Down-regulated or lower (246):
FCGR2B, HSD17B2, AKR1C1, TPP1, GPX2, DEGS1, SRGN, GPNMB, TXLNA, CHIC2, LY6E, PIP5K1C, NEO1, IGF1, HAUS3, SCGB1D2, PARP12, MMP1, IGFBP1, KCTD14, SAFB2, TMEM158, NNMT, IFIT2, RNF128,
ENAH, GNAI1, HIP1R, GADD45A, USP9Y, TPSAB1, NAV3, DNMBP, SERPINE2, PBLD, SPINK1, ADIRF, GLA, IL1R1, AGRN, AKR1B1, QSOX1, DDAH1, MT1H, IRS1, HTATIP2, CEBPB, CXCL10, SERPINA1, APOD,
IDO1, SDC3, G0S2, CCL4, NFE2L3, MINPP1, AHR, REX1BD, RND3, VDR, TDO2, TGFBR3, PTX3, PLAT, CCL5, DCT, AKR1C2, LXN, THBS2, CDH17, BAMBI, WDR7, HS2ST1, COL15A1, MAOA,
E2F3, CEMIP2, MID1, CD209, MT1X, ALOX5, PMEL, LRP8, SCPEP1, RGS4, FKBP9, CLCN4, ANXA4, CTSD, AHNAK2, ANGPTL2, PDLIM4, TNC, RTN3, SERPINF1, SLC22A3, FCGR2C, IL33, IPO13, AMIGO2,
TFPI2, SNAI2, GBP2, GUSB, FADS1, PLAAT3, SLC30A1, SMAD7, SATB2, CXCL11, EIF1AY, ZMPSTE24, ARHGEF12, RPS4Y1, NCOA2, TGFB1I1, CFB, SCGB2A2, HEPH, CXCL9, GLUD1, PTK2B, COL6A2, COL7A1, KIAA0930,
UVRAG, SMS, CSRP1, SLCO1B3, GGCT, DUSP5, ZBTB18, BTG1, FLG, CDC7, HSPA1A, MMP7, NVL, RAI2, CTSA, PLIN2, FBLN1, UBR4, GDF15, NT5E, HERC2, IFIT1, PIR, APOL1, MCAM,
ACSL5, LGR5, BASP1, NUAK1, PID1, PRAME, OLFM4, FADS2, HAL, C2CD5, IFIT5, RSF1, CTSK, PLXNA1, NAV2, RSAD2, AOC1, SAMSN1, DPY19L1, SPON2, HTRA1, PAK1, LAMA5, REC8, GALNT10,
TOX3, SLC4A2, COL5A2, MAGEA3, VEGFA, MX1, MFAP3L, GBP1, SLC7A8, MICALL2, TSPAN14, KLF11, EVI2A, AVL9, PLAAT4, GPR137B, KRT14, THAP12, IFI6, FRZB, FGB, CCN3, CXCL14, EOGT, KRT23,
OSBPL10, ELOVL5, CD93, TRIB2, LAMB1, PLA1A, ACSL4, CAV1, PTPRD, PTBP2, COL14A1, MDK, TPSB2, LSM5, TNS3, CDCP1, BICC1, KRT17, TSPAN7, SEMA3F, MET, SLC75A1, JCHAIN, INHBB, MX2,
UGDH, GJA1, SH3BGRL, SPATA20, MARCKSL1, ADGRF5, RPS27L, IFIT3, CPM, SLC20A1, PLOD2, JAG1, MXRA5, RNF19B, NID1, KDM5D, CDC42EP3, CXADR, DDX3Y, MAF, CTBS
